# CPC006 A375 6H-ym-155-0.31

Organism: Homo sapiens
Source: Enrichr library LINCS L1000 Chem Pert
Set type: genes differentially expressed after treatment with a drug or compound
Resource: https://clue.io/

Up-regulated or higher (76):
GPR107, HEMK1, FBXL12, HOMER2, APOE, AASS, EIF1AX, ATP2C1, TLCD3A, C1orf35, IVNS1ABP, HSP90B1, SPAG7, GLP2R, PTK2B, PATJ, FOXC2, ATP11A, BCLAF1, DDX31, AMDHD2, ARHGAP19, GPR22, ZNF586, CHD8,
CEP72, ARHGAP33, EZH2, INF2, ATP1A1, ACSBG1, GAPDH, TGFB2, REEP5, BRS3, ADAMTS7, TCERG1, DICER1, DNAAF2, NOS3, NPBWR2, DLGAP2, ARHGEF3, ALDH7A1, TMCO1, SLC27A3, ZNF512B, AK2, EPS8, ZNF148,
NR2F6, DSG2, CLN8, AP2S1, BAP1, PRPF18, TM4SF1, FFAR2, IL27RA, CAPN10, PMP22, CDC5L, LAP3, DNAH6, CCDC59, COPZ2, FOXRED2, CENPS, C11orf71, IL16, HLF, GYS1, DHRS12, FAIM, COIL,
UTP14A

Down-regulated or lower (18):
ZNF821, ALDH6A1, EGFR, ATP6V0C, ZNF787, DHRS2, ZNHIT3, COPB2, ZNF783, ZNF79, NGRN, CD320, ZSCAN12, CASP3, ZNHIT2, CHEK2, CASKIN2, ZNHIT6
